phenoxybenzamine-5613
Homo sapiens, Harmonizome dataset CMAP Signatures of Differentially Expressed Genes for Small Molecules

Set type: small molecule perturbation
Association: gene-small molecule associations by differential expression of gene following small molecule perturbation
Measurement: gene expression by microarray

Increased expression (99):
KHDRBS1, SERPINB9, TES, SLC7A11, HMOX1, ALDH8A1, DUSP1, NUP88, IRS2, CSRP2, ATF7IP2, ETS2, HSPA6, FOS, DNAJB1, SMIM7, RGS2, BDKRB2, LARP6, MT1E, FOSL1, N4BP2L2, ATF3, MT1H, RND1,
YPEL5, EGR1, GEM, SLC30A1, SOX9, MAFF, MT2A, RSL1D1, PPP1R15A, DDIT3, N4BP2L1, JMJD6, POPDC3, NHLH2, DNAJB9, FAS, PRKRIP1, MAP1LC3B, ENGASE, NR4A1, HBEGF, SESN1, TMEM97, DNAJB4, PMAIP1,
GADD45A, DCTN1, PHLDA1, OSGIN1, DUSP4, NEK9, MT1X, CAMKK2, HLA-E, KCNAB1, PLLP, RFPL2, MT1G, FLJ42627, ZRSR2P1, IFT27, TSPYL2, MT1HL1, HBP1, ZNF473, C1orf54, DDIT4, SAT1, SQSTM1, MDM2,
KLHL25, LOC157562, COL2A1, RGS20, NR4A2, GUCA1B, EPHA2, SERPINB8, ARVCF, PGF, CHAC1, SNAI2, CREM, FAM30A, IDI2-AS1, MT1F, CYP26A1, ZNF682, BTG2, FCER1G, IER5, INHBE, CDKN1A, ADM

Decreased expression (100):
- OLFML2A (olfactomedin like 2A)
- EGR3 (early growth response 3)
- ARHGDIB (Rho GDP dissociation inhibitor beta)
- H1-0 (H1.0 linker histone)
- TMEM223 (transmembrane protein 223)
- USB1 (U6 snRNA biogenesis phosphodiesterase 1)
- CBX8 (chromobox 8)
- LGR4 (leucine rich repeat containing G protein-coupled receptor 4)
- FCHSD2 (FCH and double SH3 domains 2)
- SEMA4D (semaphorin 4D)
- NCAPH (non-SMC condensin I complex subunit H)
- FBXO22 (F-box protein 22)
- NDST2 (N-deacetylase and N-sulfotransferase 2)
- SLC6A14 (solute carrier family 6 member 14)
- PLCB3 (phospholipase C beta 3)
- SLC25A12 (solute carrier family 25 member 12)
- LMNB1 (lamin B1)
- ERCC6L (ERCC excision repair 6 like DNA helicase)
- GNA12 (G protein subunit alpha 12)
- CCDC85C (coiled-coil domain containing 85C)
- ARID5B (AT-rich interaction domain 5B)
- BRINP3 (BMP/retinoic acid inducible neural specific 3)
- ACKR3 (atypical chemokine receptor 3)
- MBD5 (methyl-CpG binding domain protein 5)
- RBM12 (RNA binding motif protein 12)
- VANGL1 (VANGL planar cell polarity protein 1)
- FER (FER tyrosine kinase)
- TMPRSS3 (transmembrane serine protease 3)
- SMAD7 (SMAD family member 7)
- PHLPP1 (PH domain and leucine rich repeat protein phosphatase 1)
- PDE8B (phosphodiesterase 8B)
- INAVA (innate immunity activator)
- TRMT2A (tRNA methyltransferase 2A)
- PRR15L (proline rich 15 like)
- C14orf93 (chromosome 14 open reading frame 93)
- ESRP2 (epithelial splicing regulatory protein 2)
- SIRAL2 (SIR2 antiphage like 2)
- HMGB3 (high mobility group box 3)
- E2F8 (E2F transcription factor 8)
- GHR (growth hormone receptor)
- DAG1 (dystroglycan 1)
- NPY1R (neuropeptide Y receptor Y1)
- B3GNT1
- IRX5 (iroquois homeobox 5)
- P2RY2 (purinergic receptor P2Y2)
- IGSF3 (immunoglobulin superfamily member 3)
- PSRC1 (proline and serine rich coiled-coil 1)
- PKIA (cAMP-dependent protein kinase inhibitor alpha)
- JAK2 (Janus kinase 2)
- H1-3 (H1.3 linker histone, cluster member)
- PBX3 (PBX homeobox 3)
- PTPN13 (protein tyrosine phosphatase non-receptor type 13)
- OSMR (oncostatin M receptor)
- GLI3 (GLI family zinc finger 3)
- CTDSP1 (CTD small phosphatase 1)
- MRTFB (myocardin related transcription factor B)
- PTPRA (protein tyrosine phosphatase receptor type A)
- MXD3 (MAX dimerization protein 3)
- SLC9A2 (solute carrier family 9 member A2)
- RIGI (RNA sensor RIG-I)
- BCL11B (BCL11 transcription factor B)
- FBXO5 (F-box protein 5)
- UNC119 (unc-119 lipid binding chaperone)
- SSBP2 (single stranded DNA binding protein 2)
- DNAJA4 (DnaJ heat shock protein family (Hsp40) member A4)
- CTDP1 (CTD phosphatase 1)
- MAP3K4 (mitogen-activated protein kinase kinase kinase 4)
- NALF1 (NALCN channel auxiliary factor 1)
- THNSL1 (threonine synthase like 1)
- RHPN1-AS1 (RHPN1 antisense RNA 1)
- DYNC2H1 (dynein cytoplasmic 2 heavy chain 1)
- PAGR1 (PAXIP1 associated glutamate rich protein 1)
- TRPS1 (transcriptional repressor GATA binding 1)
- RIN2 (Ras and Rab interactor 2)
- TTC28 (tetratricopeptide repeat domain 28)
- VAV3 (vav guanine nucleotide exchange factor 3)
- PPT2 (palmitoyl-protein thioesterase 2)
- ALG12 (ALG12 alpha-1,6-mannosyltransferase)
- WDR7 (WD repeat domain 7)
- FOXRED2 (FAD dependent oxidoreductase domain containing 2)
- CAMKMT (calmodulin-lysine N-methyltransferase)
- RFTN1 (raftlin, lipid raft linker 1)
- PIK3R1 (phosphoinositide-3-kinase regulatory subunit 1)
- BUB1B (BUB1 mitotic checkpoint serine/threonine kinase B)
- THRAP3 (thyroid hormone receptor associated protein 3)
- GPHN (gephyrin)
- RHOB (ras homolog family member B)
- MEIS1 (Meis homeobox 1)
- TRIB2 (tribbles pseudokinase 2)
- ARHGEF26 (Rho guanine nucleotide exchange factor 26)
- MPPED2 (metallophosphoesterase domain containing 2)
- NECTIN3 (nectin cell adhesion molecule 3)
- DDAH1 (dimethylarginine dimethylaminohydrolase 1)
- SLC35C1 (solute carrier family 35 member C1)
- CD82 (CD82 molecule)
- NBEA (neurobeachin)
- ATAD5 (ATPase family AAA domain containing 5)
- TET3 (tet methylcytosine dioxygenase 3)
- SYTL2 (synaptotagmin like 2)
- MSL1 (MSL complex subunit 1)
